LJP005 PC3 24H-GSK-1059615-10
Homo sapiens, Enrichr library LINCS L1000 Chem Pert

Set type: genes differentially expressed after treatment with a drug or compound
Resource: https://clue.io/

Up-regulated or higher (28):
MLPH GRIA2 NT5E CHRDL1 TGM2 DCLK1 ALDH1A2 CCN2 MAOB MSX1 DHRS3 RBKS GABRP IGFBP6 MAFF BCL6 ZDHHC6 SLC2A10 TCF7L2 HPGD DEPP1 CCND1 CRABP2 ALDH1A3 CDKN2A
MYOF PDLIM5 HNMT

Down-regulated or lower (31):
- ACAT2 (acetyl-CoA acetyltransferase 2)
- ATF3 (activating transcription factor 3)
- ATP6V0B (ATPase H+ transporting V0 subunit b)
- BBX (BBX high mobility group box domain containing)
- CADM1 (cell adhesion molecule 1)
- CGRRF1 (cell growth regulator with ring finger domain 1)
- DDIT4 (DNA damage inducible transcript 4)
- DHRS2 (dehydrogenase/reductase 2)
- DSG2 (desmoglein 2)
- EVI2A (ecotropic viral integration site 2A)
- FABP1 (fatty acid binding protein 1)
- GNA15 (G protein subunit alpha 15)
- HBB (hemoglobin subunit beta)
- HLA-DRA (major histocompatibility complex, class II, DR alpha)
- IL7R (interleukin 7 receptor)
- MAN1A1 (mannosidase alpha class 1A member 1)
- MMP12 (matrix metallopeptidase 12)
- PPP1R3C (protein phosphatase 1 regulatory subunit 3C)
- PROM1 (prominin 1)
- RAP2A (RAP2A, member of RAS oncogene family)
- RDH11 (retinol dehydrogenase 11)
- RPP38 (ribonuclease P/MRP subunit p38)
- RRAGD (Ras related GTP binding D)
- SERINC5 (serine incorporator 5)
- SESN1 (sestrin 1)
- SLC2A3 (solute carrier family 2 member 3)
- SPINK1 (serine peptidase inhibitor Kazal type 1)
- SYNGR3 (synaptogyrin 3)
- TDO2 (tryptophan 2,3-dioxygenase)
- TSPYL5 (TSPY like 5)
- WIF1 (Wnt inhibitory factor 1)
